RP4-773A18.4-ASO_G0227811_06-DEGs
Homo sapiens, Enrichr library FANTOM6 lncRNA KD DEGs

Set type: genes differentially expressed after knockdown, knockout, mutation or overexpression of the named gene
Resource: https://fantom.gsc.riken.jp/6/

Up-regulated or higher (15):
- C12orf75-AS1 (C12orf75 antisense RNA 1)
- COA6-AS1 (COA6 antisense RNA 1)
- EPCAM-DT (EPCAM divergent transcript)
- GLRX (glutaredoxin)
- H2AC25 (H2A clustered histone 25)
- H2BC26 (H2B clustered histone 26)
- ILF3-DT (ILF3 divergent transcript)
- KANTR (KANTR integral membrane protein)
- LYPD6B (LY6/PLAUR domain containing 6B)
- SHLD3 (shieldin complex subunit 3)
- SNHG19 (small nucleolar RNA host gene 19)
- SNORD60 (small nucleolar RNA, C/D box 60)
- TRAPPC13 (trafficking protein particle complex subunit 13)
- URB1-DT (URB1 divergent transcript)
- ZDHHC12-DT (ZDHHC12 divergent transcript)

Down-regulated or lower (65):
AFDN ALX3 ANKRD11 ARHGAP32 ARID4B ARID5A ARIH1 ASTN2 C1orf21 CEP72 CISD1 CNN1 COL5A3 COX10-DT CRYBG3 CTNND1 DDAH1 DHX8 FAR2 FLOT2 FN1 FOXF2 GGT7 GLIS3 GPR75-ASB3
GULP1 HECTD1 INKA2-AS1 JAZF1 KCTD3 KDM4B LARGE1 LRRC8D MSRA MTREX MTSS2 MYCBP2 NUAK2 NUCB1 PDCD6IP PDZRN3 PHC3 PRKAB2 PRUNE2 PTPN21 PXK RAD54L RAMP1 RBPMS SCAF11
SMYD2 SNX9 SOCS2 SRF SSPN STS TBC1D5 TBX2 TMEM43 TPGS2 TRAF3 UBA5 UBR3 UQCC1 ZZEF1
